# LJP005 SKBR3 3H-withaferin-a-10

Organism: Homo sapiens
Source: Enrichr library LINCS L1000 Chem Pert
Set type: genes differentially expressed after treatment with a drug or compound
Resource: https://clue.io/

Up-regulated or higher (59):
- IGFBP5 (insulin like growth factor binding protein 5)
- SNAP25 (synaptosome associated protein 25)
- JUNB (JunB proto-oncogene, AP-1 transcription factor subunit)
- HMOX1 (heme oxygenase 1)
- CRISP3 (cysteine rich secretory protein 3)
- ZFP36 (ZFP36 zinc finger CCCH-type)
- JMJD6 (jumonji domain containing 6, arginine demethylase and lysine hydroxylase)
- CHI3L2 (chitinase 3 like 2)
- PAM (peptidylglycine alpha-amidating monooxygenase)
- ARHGEF3 (Rho guanine nucleotide exchange factor 3)
- H2BC12L (H2B clustered histone 12 like)
- DUSP1 (dual specificity phosphatase 1)
- DUSP2 (dual specificity phosphatase 2)
- UBB (ubiquitin B)
- HSPB8 (heat shock protein family B (small) member 8)
- HSPA4L (heat shock protein family A (Hsp70) member 4 like)
- HSPA1A (heat shock protein family A (Hsp70) member 1A)
- FOSB (FosB proto-oncogene, AP-1 transcription factor subunit)
- CXCL13 (C-X-C motif chemokine ligand 13)
- JAM3 (junctional adhesion molecule 3)
- AQP1 (aquaporin 1 (Colton blood group))
- GEM (GTP binding protein overexpressed in skeletal muscle)
- RHOB (ras homolog family member B)
- EGR2 (early growth response 2)
- ATF3 (activating transcription factor 3)
- BAG3 (BAG cochaperone 3)
- STK17A (serine/threonine kinase 17a)
- CCL4 (C-C motif chemokine ligand 4)
- JUN (Jun proto-oncogene, AP-1 transcription factor subunit)
- TBC1D31 (TBC1 domain family member 31)
- HSPH1 (heat shock protein family H (Hsp110) member 1)
- CCN1 (cellular communication network factor 1)
- ITM2A (integral membrane protein 2A)
- MCL1 (MCL1 apoptosis regulator, BCL2 family member)
- BTG2 (BTG anti-proliferation factor 2)
- EGR1 (early growth response 1)
- H2BC8 (H2B clustered histone 8)
- NR4A2 (nuclear receptor subfamily 4 group A member 2)
- CLDN10 (claudin 10)
- NR4A1 (nuclear receptor subfamily 4 group A member 1)
- EGR3 (early growth response 3)
- HBB (hemoglobin subunit beta)
- PITPNC1 (phosphatidylinositol transfer protein cytoplasmic 1)
- H2BC9 (H2B clustered histone 9)
- ABCB1 (ATP binding cassette subfamily B member 1)
- DDIT4 (DNA damage inducible transcript 4)
- ENPP2 (ectonucleotide pyrophosphatase/phosphodiesterase 2)
- ARMCX3 (armadillo repeat containing X-linked 3)
- PIK3R1 (phosphoinositide-3-kinase regulatory subunit 1)
- DNAJB1 (DnaJ heat shock protein family (Hsp40) member B1)
- MAL (mal, T cell differentiation protein (MAL blood group))
- CKS2 (CDC28 protein kinase regulatory subunit 2)
- HSPA6 (heat shock protein family A (Hsp70) member 6)
- ARID4B (AT-rich interaction domain 4B)
- RGS1 (regulator of G protein signaling 1)
- TIPARP (TCDD inducible poly(ADP-ribose) polymerase)
- PER1 (period circadian regulator 1)
- IER2 (immediate early response 2)
- TFPI2 (tissue factor pathway inhibitor 2)

Down-regulated or lower (39):
FST SERPINE2 GREM1 SERPINB5 GOLGA8A NOTCH1 GJA1 DCT SOD2 S100A7 FADS2 SULF1 GPX1 CD9 PEG3 SNAI2 COL1A2 HLA-B CREG1 POSTN TNS3 TFAP2A JAG1 ALCAM LRRC15
COL11A1 MYLK SINHCAF THBS2 DHRS2 NPC2 FBN1 DKK1 SAMD4A EMP1 TNNT1 CTNND1 TYRP1 SDC2
